Organism: Mus musculus
Source: Enrichr library RummaGEO DrugPerturbations 2025
Set type: genes differentially expressed after treatment with a drug or compound
Resource: https://rummageo.com/

Up-regulated or higher (92):
- Slc12a3 (solute carrier family 12, member 3)
- Dio1 (deiodinase, iodothyronine, type I)
- Rab3b (RAB3B, member RAS oncogene family)
- Prap1 (proline-rich acidic protein 1)
- Il18bp (interleukin 18 binding protein)
- IFI27L2
- Hsd17b14 (hydroxysteroid (17-beta) dehydrogenase 14)
- Tmprss6 (transmembrane serine protease 6)
- Wdfy4 (WD repeat and FYVE domain containing 4)
- Nap1l5 (nucleosome assembly protein 1-like 5)
- Pcolce2 (procollagen C-endopeptidase enhancer 2)
- Psmb8 (proteasome (prosome, macropain) subunit, beta type 8 (large multifunctional peptidase 7))
- Gsto1 (glutathione S-transferase omega 1)
- Baat (bile acid-Coenzyme A: amino acid N-acyltransferase)
- Dapk2 (death-associated protein kinase 2)
- Maoa (monoamine oxidase A)
- Plaat3 (phospholipase A and acyltransferase 3)
- Ankrd31 (ankyrin repeat domain 31)
- Atp5mc2 (ATP synthase membrane subunit c locus 2)
- Abcc4 (ATP-binding cassette, sub-family C member 4)
- Sfrp1 (secreted frizzled-related protein 1)
- Apoc1 (apolipoprotein C-I)
- Sgpp2 (sphingosine-1-phosphate phosphatase 2)
- Klkb1 (kallikrein B, plasma 1)
- Foxq1 (forkhead box Q1)
- Irf7 (interferon regulatory factor 7)
- Lgals12 (lectin, galactose binding, soluble 12)
- Slc17a2 (solute carrier family 17 (sodium phosphate), member 2)
- Apoe (apolipoprotein E)
- Acot7 (acyl-CoA thioesterase 7)
- Dhrs7 (dehydrogenase/reductase 7)
- Angptl2 (angiopoietin-like 2)
- Elovl6 (ELOVL fatty acid elongase 6)
- Kynu (kynureninase)
- Asrgl1 (asparaginase like 1)
- Slc18a1 (solute carrier family 18 (vesicular monoamine), member 1)
- Stat1 (signal transducer and activator of transcription 1)
- Mgat4a (mannoside acetylglucosaminyltransferase 4, isoenzyme A)
- Atp13a4 (ATPase type 13A4)
- Pla2g7 (phospholipase A2, group VII (platelet-activating factor acetylhydrolase, plasma))
- Bex4 (brain expressed X-linked 4)
- Stab2 (stabilin 2)
- Ogdhl (oxoglutarate dehydrogenase-like)
- Cpn1 (carboxypeptidase N, polypeptide 1)
- Usp18 (ubiquitin specific peptidase 18)
- Tspan7 (tetraspanin 7)
- Cbr1 (carbonyl reductase 1)
- Clic6 (chloride intracellular channel 6)
- Dnase1l3 (deoxyribonuclease 1-like 3)
- Gc (vitamin D binding protein)
- Acsf2 (acyl-CoA synthetase family member 2)
- Oat (ornithine aminotransferase)
- Tap1 (transporter 1, ATP-binding cassette, sub-family B (MDR/TAP))
- HLA-DQA1
- Gas1 (growth arrest specific 1)
- Pjvk (pejvakin)
- Sytl4 (synaptotagmin-like 4)
- Plbd1 (phospholipase B domain containing 1)
- Myh1 (myosin, heavy polypeptide 1, skeletal muscle, adult)
- Ccl19 (C-C motif chemokine ligand 19)
- Slc39a5 (solute carrier family 39 (metal ion transporter), member 5)
- Stra6 (stimulated by retinoic acid gene 6)
- Cfl1 (cofilin 1, non-muscle)
- Calb1 (calbindin 1)
- Acss1 (acyl-CoA synthetase short-chain family member 1)
- Mmd (monocyte to macrophage differentiation-associated)
- Rtp4 (receptor transporter protein 4)
- Rfx4 (regulatory factor X, 4 (influences HLA class II expression))
- Cd74 (CD74 antigen (invariant polypeptide of major histocompatibility complex, class II antigen-associated))
- Aadat (aminoadipate aminotransferase)
- Igsf9 (immunoglobulin superfamily, member 9)
- Fabp1 (fatty acid binding protein 1, liver)
- Cpne2 (copine II)
- Gypc (glycophorin C)
- Naaa (N-acylethanolamine acid amidase)
- Myom2 (myomesin 2)
- Arvcf (armadillo repeat gene deleted in velocardiofacial syndrome)
- Fcmr (Fc fragment of IgM receptor)
- Ccdc180 (coiled-coil domain containing 180)
- Hacl1 (2-hydroxyacyl-CoA lyase 1)
- Ggh (gamma-glutamyl hydrolase)
- Tmsb10 (thymosin beta 10)
- Padi2 (peptidyl arginine deiminase, type II)
- Mgll (monoglyceride lipase)
- Prlr (prolactin receptor)
- Naaladl1 (N-acetylated alpha-linked acidic dipeptidase-like 1)
- Slc5a6 (solute carrier family 5 (sodium-dependent vitamin transporter), member 6)
- Lgals3bp (lectin, galactoside-binding, soluble, 3 binding protein)
- Igf2 (insulin-like growth factor 2)
- Abcc3 (ATP-binding cassette, sub-family C member 3)
- Cdh6 (cadherin 6)
- Trh (thyrotropin releasing hormone)

Down-regulated or lower (131):
- Acss2 (acyl-CoA synthetase short-chain family member 2)
- Myo15b (myosin XVB)
- Fuca2 (fucosidase, alpha-L- 2, plasma)
- Degs1 (delta 4-desaturase, sphingolipid 1)
- Igf2bp1 (insulin-like growth factor 2 mRNA binding protein 1)
- Ttr (transthyretin)
- Tcerg1l (transcription elongation regulator 1-like)
- Prcp (prolylcarboxypeptidase (angiotensinase C))
- Lrrc15 (leucine rich repeat containing 15)
- Osbpl5 (oxysterol binding protein-like 5)
- Glt1d1 (glycosyltransferase 1 domain containing 1)
- Degs2 (delta 4-desaturase, sphingolipid 2)
- Galns (galactosamine (N-acetyl)-6-sulfatase)
- Adamts15 (ADAM metallopeptidase with thrombospondin type 1 motif 15)
- Ghdc (GH3 domain containing)
- Wwp1 (WW domain containing E3 ubiquitin protein ligase 1)
- Dnajc22 (DnaJ heat shock protein family (Hsp40) member C22)
- Dleu7 (deleted in lymphocytic leukemia, 7)
- Slco4c1 (solute carrier organic anion transporter family, member 4C1)
- Lap3 (leucine aminopeptidase 3)
- Cbs (cystathionine beta-synthase)
- Rnf145 (ring finger protein 145)
- Cers6 (ceramide synthase 6)
- Apoh (apolipoprotein H)
- Cndp2 (CNDP dipeptidase 2)
- Fgf1 (fibroblast growth factor 1)
- Erc2 (ELKS/RAB6-interacting/CAST family member 2)
- Ugt3a1 (UDP glycosyltransferases 3 family, polypeptide A1)
- Gabbr2 (gamma-aminobutyric acid type B receptor subunit 2)
- Neurog2 (neurogenin 2)
- Pigr (polymeric immunoglobulin receptor)
- Adam11 (a disintegrin and metallopeptidase domain 11)
- Eef1akmt3 (EEF1A lysine methyltransferase 3)
- Anxa13 (annexin A13)
- Hsd17b2 (hydroxysteroid (17-beta) dehydrogenase 2)
- Armc12 (armadillo repeat containing 12)
- Sipa1l1 (signal-induced proliferation-associated 1 like 1)
- Slc17a1 (solute carrier family 17 (sodium phosphate), member 1)
- Acox3 (acyl-Coenzyme A oxidase 3, pristanoyl)
- Treh (trehalase (brush-border membrane glycoprotein))
- Cryz (crystallin, zeta)
- Bcat1 (branched chain aminotransferase 1, cytosolic)
- Pdzrn3 (PDZ domain containing RING finger 3)
- Cyp7b1 (cytochrome P450, family 7, subfamily b, polypeptide 1)
- Csad (cysteine sulfinic acid decarboxylase)
- Arhgap15 (Rho GTPase activating protein 15)
- Slc6a9 (solute carrier family 6 (neurotransmitter transporter, glycine), member 9)
- Amacr (alpha-methylacyl-CoA racemase)
- Aldh9a1 (aldehyde dehydrogenase 9, subfamily A1)
- Mogat1 (monoacylglycerol O-acyltransferase 1)
- Proc (protein C)
- Ppp1r21 (protein phosphatase 1, regulatory subunit 21)
- Gclm (glutamate-cysteine ligase, modifier subunit)
- Pals2 (protein associated with LIN7 2, MAGUK family member)
- Agt (angiotensinogen)
- Il34 (interleukin 34)
- Aspg (asparaginase)
- Pank1 (pantothenate kinase 1)
- Selenop (selenoprotein P)
- ADH1C
- Tm7sf3 (transmembrane 7 superfamily member 3)
- Pde6a (phosphodiesterase 6A, cGMP-specific, rod, alpha)
- Aifm3 (apoptosis-inducing factor, mitochondrion-associated 3)
- Sugct (succinyl-CoA glutarate-CoA transferase)
- Ldhd (lactate dehydrogenase D)
- Apcs (amyloid P component, serum)
- Pcdh1 (protocadherin 1)
- Tiam2 (T cell lymphoma invasion and metastasis 2)
- Wdr81 (WD repeat domain 81)
- C1qtnf3 (C1q and tumor necrosis factor related protein 3)
- Mturn (maturin, neural progenitor differentiation regulator homolog (Xenopus))
- Acy3 (aminoacylase 3)
- Psap (prosaposin)
- Azgp1 (alpha-2-glycoprotein 1, zinc)
- Chst7 (carbohydrate sulfotransferase 7)
- Fmo5 (flavin containing monooxygenase 5)
- Fcamr (Fc receptor, IgA, IgM, high affinity)
- Prkd3 (protein kinase D3)
- Cadm1 (cell adhesion molecule 1)
- Ftcd (formiminotransferase cyclodeaminase)
- Tbc1d13 (TBC1 domain family, member 13)
- Atp11a (ATPase, class VI, type 11A)
- Itih2 (inter-alpha trypsin inhibitor, heavy chain 2)
- Aldh8a1 (aldehyde dehydrogenase 8 family, member A1)
- Crot (carnitine O-octanoyltransferase)
- Ankrd29 (ankyrin repeat domain 29)
- Plod2 (procollagen lysine, 2-oxoglutarate 5-dioxygenase 2)
- Gdf11 (growth differentiation factor 11)
- Ugt8a (UDP galactosyltransferase 8A)
- Cpq (carboxypeptidase Q)
- Usp20 (ubiquitin specific peptidase 20)
- Cd36 (CD36 molecule)
- Zdhhc2 (zinc finger, DHHC domain containing 2)
- Prob1 (proline rich basic protein 1)
- Glis1 (GLIS family zinc finger 1)
- Ccdc6 (coiled-coil domain containing 6)
- Tmigd1 (transmembrane and immunoglobulin domain containing 1)
- Cldn18 (claudin 18)
- Itih1 (inter-alpha trypsin inhibitor, heavy chain 1)
- Slc7a13 (solute carrier family 7, (cationic amino acid transporter, y+ system) member 13)
- Slc22a6 (solute carrier family 22 (organic anion transporter), member 6)
- Hunk (hormonally upregulated Neu-associated kinase)
- Csgalnact1 (chondroitin sulfate N-acetylgalactosaminyltransferase 1)
- Acsm3 (acyl-CoA synthetase medium-chain family member 3)
- Pi4ka (phosphatidylinositol 4-kinase alpha)
- Fam163a (family with sequence similarity 163, member A)
- Irf6 (interferon regulatory factor 6)
- Mep1a (meprin 1 alpha)
- Tm4sf4 (transmembrane 4 superfamily member 4)
- Agps (alkylglycerone phosphate synthase)
- Nlrp6 (NLR family, pyrin domain containing 6)
- Serpinf2 (serine (or cysteine) peptidase inhibitor, clade F, member 2)
- Mpped1 (metallophosphoesterase domain containing 1)
- Prkag3 (protein kinase, AMP-activated, gamma 3 non-catalytic subunit)
- Prok1 (prokineticin 1)
- Chst11 (carbohydrate sulfotransferase 11)
- Slco3a1 (solute carrier organic anion transporter family, member 3a1)
- Cd302 (CD302 antigen)
- Etnppl (ethanolamine phosphate phospholyase)
- Mtrex (Mtr4 exosome RNA helicase)
- Cyp2e1 (cytochrome P450, family 2, subfamily e, polypeptide 1)
- Ephx2 (epoxide hydrolase 2, cytoplasmic)
- Fbxl2 (F-box and leucine-rich repeat protein 2)
- Cpe (carboxypeptidase E)
- Cyp4b1 (cytochrome P450, family 4, subfamily b, polypeptide 1)
- Aqp1 (aquaporin 1)
- Spmip3 (sperm microtubule inner protein 3)
- Hrg (histidine-rich glycoprotein)
- Slc13a5 (solute carrier family 13 (sodium-dependent citrate transporter), member 5)
- Acot12 (acyl-CoA thioesterase 12)
- Sdc2 (syndecan 2)

Set: GSE172020 1 V 2 TESTOSTERONE MOUSE
Study: GSE172020
